Organism: Homo sapiens
Source: Harmonizome dataset LINCS L1000 CMAP Chemical Perturbation Consensus Signatures
Set type: small molecule perturbation
Association: gene-small molecule associations by differential expression of gene following small molecule perturbation
Measurement: gene expression by L1000 assay

Increased expression (1):
ALDOC

Gene list: PCI-24781
